CARNMT1
Homo sapiens, CM4AI KOLF21J CRISPRi Gene Perturbation Atlas, Harmonizome

Up-regulated genes (250):
TREX2, LXN, G6PC1, RNF114, IQGAP3, H3C6, CLASRP, LIPF, DLX2, ASB10, CYTH4, AMBN, ALDOB, ADTRP, SPMIP11, ACOT4, ARL16, GSTO1, MC5R, PAX4, AKR1A1, HIGD2B, ZNF593OS, DKC1, SERPINB11,
DEFB124, RPS4X, CFAP45, CACNA1S, SLC45A2, CCL15, RGSL1, NPBWR1, PUS3, SDC2, NRGN, APOBEC1, EXOC3L4, PROX2, FCMR, FKBP5, KCNC2, DBX2, SPOCD1, OR51L1, ARHGAP29, FOXJ1, MLST8, NEIL2, ASCC3,
CYP17A1, ARAF, SBNO1, EBI3, LRRK2, ANGPTL4, RNF10, TEX38, SPDYC, OSGIN1, EPS8L1, HRG, CTSE, ATP7A, YY1, CNMD, GJC2, RPL10, IDI2, ADGRF5, CD300A, ASGR2, GAL3ST2, SHISA7, CD48,
RPS18, MSX2, PPCS, TMEM212, FITM1, HK3, SSR1, RPL8, CPA4, GPR26, IGSF8, MATCAP2, NXPE2, TMEM200A, LST1, PCDHA8, H3-7, GNRH2, NUTM2D, ZNF394, MAGEF1, MGAT2, NPHS2, ROPN1B, ZAR1,
ZNF772, EDC4, OR1C1, ASB18, PARK7, ZIK1, FOSB, EDDM3A, SPATA31A6, EZHIP, C19orf67, SOWAHB, CCDC116, FRG2C, TMEM128, ZNF622, TTC24, FOXG1, SLC36A3, PASK, GJD4, PTMA, EREG, CPHXL, TMCO2,
CLDN9, TLE1, AQP7, CD22, C1orf141, LHFPL7, RIIAD1, IMMP1L, LAMP3, ZIC4, RPS24, GC, RPL29, HNRNPH3, SMIM23, DDX39B, DLL4, OR1L8, SLX4, CEMP1, VTN, FBXO39, ADCYAP1R1, DNAAF1, KCNE1,
EMILIN2, C3AR1, OLFM4, AGAP6, BMP5, GRIFIN, TOMT, IGFBP1, MKRN3, GAPDH, RPL7, CXorf65, TDRD15, POLR2J2, DKK1, PUM1, FGFBP2, RPS14, CDCP2, HOPX, CCDC197, PRDM13, SLC7A4, PABIR1, OR8D4,
GPT, NEURL3, ADRB3, SH2D7, LRP8, ASMT, KRT77, IL1A, ZRSR2, POPDC2, ITGB2, ROBO4, ALX4, GPX1, AWAT2, PCDHGB3, TUBGCP6, AZU1, CCL3L3, SSTR1, TEX101, EIF2AK1, PTGFR, FNDC9, SYNGR4,
CD3E, DNAJA2, DIRAS2, TDRD10, EBLN1, SEC61G, SGO1, CCL23, PFN2, ABCD2, ISL1, LDAF1, ZNF496, SETSIP, SULT1A4, BTBD19, CALHM5, SLITRK1, KRTAP5-10, GPLD1, GOLGA7B, PPP1R3A, DMRTC1B, SRSF7, RPL35,
SMIM19, PTTG2, OC90, GPR4, HSPA1L, SYNPO2, GBP4, PTGES3, KCNK9, C9, CST7, TCF23, IL9R, LGI3, HEATR4, PRR13, AFM, PCDHGB7, H4C15, AHNAK, HBA1, SHCBP1L, EPO, NPFF, LOC128125822
